Gene list: tanespimycin-916
Species: Homo sapiens
Database: Harmonizome dataset CMAP Signatures of Differentially Expressed Genes for Small Molecules
Set type: small molecule perturbation
Association: gene-small molecule associations by differential expression of gene following small molecule perturbation
Measurement: gene expression by microarray

Increased expression (99):
N4BP2L2, SP100, MIR22HG, USP34, PPID, HSP90B1, OSBPL1A, LPIN1, CCNG2, CSNK1G1, MANF, ATF2, SLC7A11, MBNL2, DNAJB4, ZC3HAV1, ZNF165, HSPA1A, HMOX1, SUGP1, GEM, SLC1A4, SCAMP1, BAG2, TNFSF9,
ZMYND8, YIPF4, CHORDC1, DHRS2, ZNF419, TES, EDRF1, WIPF1, HSPA6, PDCD4, SDF2L1, JAG1, HIPK2, DDIT3, HSD17B7, C1orf54, NEAT1, DDIT4, HMGCS1, HSPA1L, SLC7A1, SLC5A3, PSMB1, CPEB1, REPS1,
SH3BGR, SNAI2, AKAP9, SEL1L, PPP4R3B, AFDN, MAP1B, VLDLR, ADCY7, DNAJB5, COL1A1, ARMCX4, OSGIN1, CSRP2, ABHD4, TSPYL2, CACFD1, CRELD1, DNAJB1, DNAJA1, HSPA4L, HERPUD1, TENT5C, SERPINH1, SLC20A2,
LRRC40, CEACAM7, PROS1, PLA2G3, HFE, CFLAR, PPM1E, OGA, ELOA2, ZNF227, STAT2, CLCN7, RPS6KA2, KREMEN2, ENGASE, HSPH1, HNRNPD, P4HA2, RCAN1, MLLT11, PER1, ZZEF1, SEC24D, ITPR1

Decreased expression (100):
ACKR3, SETMAR, CISH, TARP, PRICKLE3, HILPDA, EFNA1, MID1IP1, TPST1, MAD2L1BP, CYP1A1, SPATA2L, P2RX5, CHST7, CSTF3, ID1, MMP9, IRX5, GNL3LP1, RRS1, E2F8, BYSL, TGFBRAP1, SNHG3, REEP4,
ZXDC, SLC9A1, NRIP1, P2RY2, GHR, CENPO, LMCD1, TWNK, TSEN2, KIAA0319L, MCAT, ST3GAL1, POLR1G, GRWD1, TRMT2A, C10orf88, LRFN4, RPL23AP7, RIPOR1, TMEM62, ATAD3A, RGS16, MAST3, ATF3, METTL8,
DCAF16, TMEM51, MKNK1, BCL11B, MYBBP1A, PTDSS2, THAP10, CCDC85C, GUCY1B2, EGR3, DBR1, NFKBIA, TUT1, UBIAD1, CASKIN2, SNAPC4, FLT4, FOXA1, OSGEPL1, FHIP2B, DDX31, PCDHB13, CEBPA, CDC42EP1, GPR19,
RNF25, MTCL1, NEIL3, TICAM1, TEAD3, GLCE, SLC31A2, MYC, HIVEP1, MUL1, ZNF280D, UBXN6, PUS1, IER2, MCM10, ZBED1, RIBC2, TRAPPC12, SCN1B, ZFP30, SMAD7, ADAM15, ASPHD1, SAMD9, RBM14
